Organism: Homo sapiens
Source: Harmonizome dataset CMAP Signatures of Differentially Expressed Genes for Small Molecules
Set type: small molecule perturbation
Association: gene-small molecule associations by differential expression of gene following small molecule perturbation
Measurement: gene expression by microarray

Increased expression (99):
ACP3, ACTN2, ADH7, APBB1, ATXN7L1, B3GNT4, BBLN, BCL2, BCL2L11, CCDC7, CDS1, CEACAM4, CHRNA3, CLIC5, COL4A6, DCTN2, DNAJC4, DPF1, DTNA, DYNC1LI2, EPHB1, EPS8L1, ERC1, FAM76A, FGL2,
FLOT1, FOXN3, GAS7, GJA9, GJD2, GLB1L, GNA15, GNAQ, GPATCH4, HAPLN1, HEG1, HOPX, HOXB7, ICAM1, IGHM, IKZF5, IL21R, INE1, ITGA7, ITPK1, ITPR2, KANK1, KANSL1L, KIT, LRIG1,
MADCAM1, MAGI2, MAP2K6, MAPK11, MBD2, MFAP3L, N4BP2L1, NEU3, NPY6RP, NUMA1, OAZ3, PADI1, PALMD, PCDH17, PCSK6, PHOX2B, PKNOX1, PMS2P3, PTK2B, QTMAN, RANBP1, RB1, RGS5, ROM1, RPS14,
RUNX1, SEMA7A, SIT1, SKP2, SLC2A1, SMAD4, SOCS3, SOX15, SPON1, SPPL2B, SUGP1, SULT2B1, TMOD1, TMT1A, TTC39A, USP9Y, UTP18, VPS53, ZBTB7A, ZFP36L1, ZNF225, ZNF24, ZNF334, ZNF695

Decreased expression (99):
ACE, ADAM2, ADGRB2, AKR1B1, ALOX12, ARHGEF16, ASH1L, ATP8B2, BFSP1, C1R, C22orf46P, CA9, CASP5, CBX4, CEP295, CFAP45, CGREF1, CLDN1, CLEC2B, CLIP2, CLIP4, CLUHP3, CPLANE1, CXCR2, DGCR5,
DRC4, DSPP, EDN1, EFHD2, FAM120C, FOXD1, FRMPD1, FRS3, GABRP, GABRR2, GMIP, GPR75, GRM4, H1-3, H3C1, HOXA4, HSPB6, IL12RB1, KANSL3, KIAA0319L, KRT34, LIME1, LLPH, LRP3, LRRC61,
LTC4S, LY6D, MAGEA6, MATN3, MAZ, ME3, MFGE8, MMP13, MVP, MXRA8, NPFFR1, NSD3, ODF2, OSBP2, P3H4, PDE6C, PLCG2, POLL, PRM2, PRR7, PTK6, RAB3IL1, RAPGEFL1, RTL8C, SAYSD1,
SCAI, SCEL, SEC61A2, SH2D2A, SLC16A6, SLC5A2, SMG1, SOX12, SPTBN2, SSBP3, ST6GALNAC2, STRN4, TASL, TCF7L1, TLN1, TOM1, TRMT9B, TUBB2B, USP27X, WNT1, XAB2, ZCWPW1, ZNF442, ZNF749

Gene list: indoprofen-4249
